Organism: Rattus norvegicus
Source: Enrichr library TG GATES 2020
Set type: genes differentially expressed in rat or human cells and tissues after a compound
Resource: https://toxico.nibiohn.go.jp/english/

Genes (69):
Ahsp Akr7a3 Alas2 Alox15 Armc9 Bpgm C8h11orf65 Cd52 Cdc25b Cdr2 Chordc1 Cimap1b Crot Cxcl13 Cyp3a23-3a1 Cyp4a8 Cyp8b1 Ddr1 Dram1 Elapor1 Elovl6 Ephx1 Fabp5 Gadd45g Hemgn
Hsp90ab1 Hsph1 Ifi44 Ifi44l Ifit3 Igf2bp3 Irf7 Isg15 Klrg1 Lgsn LOC100911033 Ly6e Mal2 Mfhas1 Mgam Mkrn1 Ms4a6a Mx1 Mx2 Myo5c Ngdn Nupr1 Oas1a Pabpc1l2a Pf4
Pira2 Pklr Pou6f1 Rsad2 Rtp4 Sesn1 Slc4a1 Slco1a4 Slfn3 Sulf2 Tent5c Tfdp2 Tkfc Tmem144 Ube2o Ugt2b1 Usp18 Vsig10 Wnt2

Set: 24hr tolbutamide
